Organism: Mus musculus
Source: Enrichr library TF Perturbations Followed by Expression
Set type: genes differentially expressed after knockdown, knockout, mutation or overexpression of the named gene
Resource: http://www.ncbi.nlm.nih.gov/geo/

Up-regulated or higher (353):
Pilra, Col6a3, Slco3a1, Cysltr1, Slc20a2, Vcam1, Ogfrl1, Itgae, Tnfaip2, Cxcr6, Scin, Aoah, Acly, Pla2g7, Usp18, MT2A, Dpep3, Ltk, Prtn3, Pltp, Mal, Hebp1, Syne2, Il1r1, Ada,
Lgals3, Crtam, Laptm4b, Csf3r, Tex15, Cxcr2, Snca, Igk, Xdh, Appl2, Clec7a, Egln3, Mgst1, Creb3l2, Tnfrsf14, Tm4sf5, Ifitm3, Asprv1, Gbe1, Tagln2, Slc4a1, Tlr6, Mxra8, Ldaf1, Ffar2,
Oas3, Ipp, Dapk2, Pim2, Kcnj8, Smim3, Myadm, Myo6, Strc, Trim46, Tspyl4, Stc2, Rab33a, Casp1, Gzmm, Mx1, Tmem176a, Clvs1, Camp, Rorc, Map6, Actn2, Clnk, Samd11, Xcl1,
Gspt2, Ccn5, Fabp5, Msc, Oas2, Alox5ap, Ncr1, Creld2, Apoh, Smoc2, Il17re, Crip1, Clec4e, Cdkn2d, Ugt1a10, Rbpms2, Cep290, C3, Emb, Nnt, Adgrg3, Foxj3, Tnfrsf17, Tmem40, F2r,
Fcer1g, Tuba8, Ifit3, Cdkn2a, Nhsl2, Fbxo17, Lrg1, Igsf6, L1cam, Selp, Il22, Ifit1, Slc11a1, Slc47a1, Cables1, Lilrb4a, Lysmd2, Kit, Fhl3, Septin5, Bst2, Alad, Anxa1, Haspin, Sdf2l1,
Ifitm1, Adamtsl4, Il15, Anxa3, Isg15, Ms4a3, Card10, Hacd4, Il1rl1, Popdc2, Prom1, Grb7, Tmigd1, Adk, Slc22a4, Dll1, Ctse, Tppp3, Fpr1, Noct, Il1b, Ccr2, Ar, Bckdhb, Ift70b,
Rpl39l, Nkg7, Hp, Cpe, Ctsw, Fcgrt, Cacna1s, Id2, F2rl2, Rpap3, Wdtc1, Bik, Ubxn11, Hmox1, Mpo, Mmp8, Sulf2, Lalba, Adat2, Ostf1, Alas2, Scg5, Cd5l, Il18r1, Cdkn1a,
Adamdec1, Apobec2, Gna15, Tmem106a, Ggt1, Hlf, Mmp9, Stmn2, Fpr2, Cpd, Abhd15, St3gal6, Wdfy1, Bst1, Pi4k2b, Wfdc2, Dram1, Tns2, Cdk5rap1, Ltf, Ttn, Cysltr2, Sec24d, Orm1, Susd2,
Fes, Hdc, Clcnkb, Tmem37, Cripto, Tgm2, Glipr2, Tmod4, Bspry, Cdkn2b, Avpi1, Slc40a1, Ckap4, Gpc1, Kcnk1, Sytl1, Mrc1, Acot7, Pheta2, Tyrobp, Ifitm2, St6galnac2, Ccdc88a, Ier3, Arg2,
Tnnt1, Acyp2, Ptgr1, Ctsh, Adam8, Pi16, Dstn, Gem, Padi4, Gstt1, Dazl, Gatm, Il17a, Ahsp, Gnb1, Selenom, Ctsg, Gadd45g, Nxf2, Furin, Basp1, Slc15a3, Sgo1, Gsdme, Litaf,
Upp1, Elavl4, Plekhf1, Crmp1, Nqo2, Ccr1, Hsd3b7, S100a4, Slc7a10, Clec4d, Sox13, Arhgef10, Emp1, Gdpd3, Csf2, Ltb4r1, Mnd1, Klrk1, Nfe2, Prg4, Prxl2b, Isg20, Morc1, Asns, Fcgr4,
NR1I4, Acsbg1, Cap1, Bpgm, Slpi, Ell2, Ighg1, Pdlim4, Tgfbi, S100a8, Sema4f, S100a9, Prss16, Scpep1, Tmem176b, Arrdc4, Abhd1, Ifi44, Cebpd, Sdcbp2, Lcn2, Il18rap, Fancl, Cd14, Klrc1,
St6galnac1, Spry2, Enpp5, Pmaip1, Gstm5, Gng3, Cd177, Dnaaf11, Kcnmb4, C1qc, S100a11, Ccl22, Abi3bp, Sytl3, Abcc3, Lgals1, Atp6v0e2, Rnase4, Itgam, Gimap7, Prss12, Rhou, Pygl, Clu, Lgals3bp,
Mgll, Ttc39c, Rab4a, C1qb, Inafm2, Bhlhe40, Il13, ADH1A, S100a6, Psmc3ip, Ncf1, Txnip, Clec10a, Cd7, Stk32c, Derl3, C1qa, Slc41a2, Niban2, Rnf157, Fcer1a, Fgl2, Cacnb3, Slc5a9, Ccnb1ip1,
Slc6a13, Crbn, Rnf43

Down-regulated or lower (125):
- Abcb9 (ATP-binding cassette, sub-family B member 9)
- Acrbp (proacrosin binding protein)
- Actn1 (actinin, alpha 1)
- Adi1 (acireductone dioxygenase 1)
- Adm (adrenomedullin)
- Afp (alpha fetoprotein)
- Akna (AT-hook transcription factor)
- Apoe (apolipoprotein E)
- Asb3 (ankyrin repeat and SOCS box-containing 3)
- Atp8a1 (ATPase phospholipid transporting 8A1)
- Atp8a2 (ATPase, aminophospholipid transporter-like, class I, type 8A, member 2)
- Bach2 (BTB and CNC homology, basic leucine zipper transcription factor 2)
- Baz2b (bromodomain adjacent to zinc finger domain, 2B)
- Bcar3 (breast cancer anti-estrogen resistance 3)
- Ccdc163 (coiled-coil domain containing 163)
- Ccr8 (C-C motif chemokine receptor 8)
- Cd180 (CD180 antigen)
- Cd19 (CD19 antigen)
- Cd200 (CD200 molecule)
- Cd79b (CD79B antigen)
- Cd83 (CD83 antigen)
- Cd86 (CD86 antigen)
- Cd8a (CD8 subunit alpha)
- Cd8b1 (CD8 subunit beta 1)
- Cd99l2 (CD99 antigen-like 2)
- Chchd10 (coiled-coil-helix-coiled-coil-helix domain containing 10)
- Chdh (choline dehydrogenase)
- Chst2 (carbohydrate sulfotransferase 2)
- Clk1 (CDC-like kinase 1)
- Coro2a (coronin, actin binding protein 2A)
- Crocc (ciliary rootlet coiled-coil, rootletin)
- Cxcr5 (C-X-C motif chemokine receptor 5)
- Dbp (D site albumin promoter binding protein)
- Dgke (diacylglycerol kinase, epsilon)
- Dnase1l2 (deoxyribonuclease 1-like 2)
- Dnmt1 (DNA methyltransferase 1)
- Ebf1 (early B cell factor 1)
- Eea1 (early endosome antigen 1)
- Egr2 (early growth response 2)
- Eif2ak4 (eukaryotic translation initiation factor 2 alpha kinase 4)
- Ephx1 (epoxide hydrolase 1, microsomal)
- Eps8l1 (EPS8 signaling adaptor L1)
- Fam174b (family with sequence similarity 174, member B)
- Fam43a (family with sequence similarity 43, member A)
- Foxp3 (forkhead box P3)
- Frat2 (frequently rearranged in advanced T cell lymphomas 2)
- Galnt10 (polypeptide N-acetylgalactosaminyltransferase 10)
- Rgs16 (regulator of G-protein signaling 16)
- Ggnbp2 (gametogenetin binding protein 2)
- Glcci1 (glucocorticoid induced transcript 1)
- Gpatch4 (G patch domain containing 4)
- Gpm6b (glycoprotein m6b)
- Gzma (granzyme A)
- Gzmk (granzyme K)
- H2ac25 (H2A clustered histone 25)
- H2bc27 (H2B clustered histone 27)
- Iffo2 (intermediate filament family orphan 2)
- Ift80 (intraflagellar transport 80)
- Ikzf2 (IKAROS family zinc finger 2)
- Il10 (interleukin 10)
- Il4 (interleukin 4)
- Irag2 (inositol 1,4,5-triphosphate receptor associated 2)
- Izumo1r (IZUMO1 receptor, JUNO)
- Lclat1 (lysocardiolipin acyltransferase 1)
- Lipt1 (lipoyltransferase 1)
- Lpin1 (lipin 1)
- Ly6d (lymphocyte antigen 6 family member D)
- Ly86 (lymphocyte antigen 86)
- Lyl1 (lymphoblastomic leukemia 1)
- Marveld2 (MARVEL (membrane-associating) domain containing 2)
- Matk (megakaryocyte-associated tyrosine kinase)
- Matn2 (matrilin 2)
- Mcoln3 (mucolipin 3)
- Mcub (mitochondrial calcium uniporter dominant negative beta subunit)
- Mib2 (mindbomb E3 ubiquitin protein ligase 2)
- Ms4a1 (membrane-spanning 4-domains, subfamily A, member 1)
- Mtmr7 (myotubularin related protein 7)
- Nab2 (Ngfi-A binding protein 2)
- Ncmap (noncompact myelin associated protein)
- Nlk (nemo like kinase)
- Nmnat3 (nicotinamide nucleotide adenylyltransferase 3)
- Noc2l (NOC2 like nucleolar associated transcriptional repressor)
- Nr4a1 (nuclear receptor subfamily 4, group A, member 1)
- Nrp1 (neuropilin 1)
- Nsg2 (neuron specific gene family member 2)
- Nup210 (nucleoporin 210)
- Id3 (inhibitor of DNA binding 3)
- Pacsin1 (protein kinase C and casein kinase substrate in neurons 1)
- Pdcd1lg2 (programmed cell death 1 ligand 2)
- Pdk1 (pyruvate dehydrogenase kinase, isoenzyme 1)
- Pds5a (PDS5 cohesin associated factor A)
- Phlda1 (pleckstrin homology like domain, family A, member 1)
- Pink1 (PTEN induced putative kinase 1)
- Ppp1r15a (protein phosphatase 1, regulatory subunit 15A)
- Ptger2 (prostaglandin E receptor 2 (subtype EP2))
- Qdpr (quinoid dihydropteridine reductase)
- Rab6b (RAB6B, member RAS oncogene family)
- Rdh5 (retinol dehydrogenase 5)
- Rell1 (RELT-like 1)
- Rgs2 (regulator of G-protein signaling 2)
- Rhoh (ras homolog family member H)
- Rpgrip1 (retinitis pigmentosa GTPase regulator interacting protein 1)
- Rps9 (ribosomal protein S9)
- Ryr2 (ryanodine receptor 2, cardiac)
- Selenbp1 (selenium binding protein 1)
- Sesn1 (sestrin 1)
- Sfn (stratifin)
- Sh3gl3 (SH3-domain GRB2-like 3)
- Smc4 (structural maintenance of chromosomes 4)
- Snx9 (sorting nexin 9)
- Sorcs2 (sortilin-related VPS10 domain containing receptor 2)
- Sostdc1 (sclerostin domain containing 1)
- Spib (Spi-B transcription factor (Spi-1/PU.1 related))
- Spry1 (sprouty RTK signaling antagonist 1)
- Ssbp2 (single-stranded DNA binding protein 2)
- Tbx6 (T-box 6)
- Tmem245 (transmembrane protein 245)
- Tob2 (transducer of ERBB2, 2)
- Tox (thymocyte selection-associated high mobility group box)
- Tspan32 (tetraspanin 32)
- Ttc28 (tetratricopeptide repeat domain 28)
- Wnk1 (WNK lysine deficient protein kinase 1)
- Zc3h12c (zinc finger CCCH type containing 12C)
- Zfp36l1 (zinc finger protein 36, C3H type-like 1)
- Zmym1 (zinc finger, MYM domain containing 1)

Gene set: DNMT1 KO MOUSE GSE27434 CREEDSID GENE 1052
Study: GSE27434
